Gene set: Ptbp2 Neuronal progenitor cell (mNPC) knockodown GSE70985
Species: Mus musculus
Database: Enrichr library RNA-Seq Disease Gene and Drug Signatures from GEO
Study: GSE70985
Set type: genes differentially expressed between conditions of a GEO RNA-seq study
Resource: http://www.ncbi.nlm.nih.gov/geo/

Up-regulated or higher (495):
Shh, Uggt1, Ctsb, Col4a1, Igdcc4, Surf4, Map1b, Aplp1, Atp5f1b, Rpl7, Ftl2-ps, Ddr1, Nbr1, Dhx9, Ran, Hmgb2, Rpl13a, Cct2, Sesn2, Rab6a, Glg1, Celsr2, Rpl4, Rps3a2, Fth1,
Eef2, Ywhae, Rps8, Pfn2, Canx, Usp9x, Cemip2, Tubb5, Pxdn, Snrpn, Ptp4a1, Stmn2, Mapre2, Ube2e3, Mtpn, Tnks2, Nfe2l1, Gsn, Notch1, Itm2b, Pbx1, Nid1, Gm15500, Vat1, Rps18,
Jag1, Plxna1, Rpl35a, Reln, Golm1, Ccnd3, Sulf2, Sox11, Sec14l1, 9530068E07Rik, Oaz1, Lamp1, Cox4i1, Dpysl5, Capza1-ps1, Ednrb, Tenm3, Thsd7a, Ncstn, Col18a1, Cdkn1a, Cxadr, Aff4, Tubb2a, Ttc3,
Kif5c, Abhd4, Sdcbp, Lama2, Ptprs, Cst3, Tmem43, Sbk1, Gdi1, Prkcsh, Akr1a1, Tuba1a, Rack1, Arhgdia, Arhgef7, Calr, Map2, Eef1a1, Serinc1, Rps4x, Atp5f1a, Nefm, Ccng1, Abi2, Gsk3b,
Nrep, Cdc42, Sh3pxd2a, Rab3c, Aldoa, Cdc42se2, Morf4l2, Rangap1, Sulf1, Mapt, Glo1, Aars1, Tmsb4x, Srebf1, Ppp3ca, H3f3a, Fn1, Tnik, Rps27l, Ppp2r1a, Ckap4, Col2a1, Msi1, Tnks, Sel1l,
Anapc1, Axl, Ina, AC149090, Wdr82, Rpl6, Ntn1, Hsp90aa1, St8sia2, Ank2, Cct8, Lama4, Cdk4, Ptk7, Pigt, Pgrmc1, Rpl14, Rps27, Rtn4, Rps29, Col5a1, Cdh11, Timp3, Tgfbi, Sqstm1,
Tubb2b, Ctnnb1, Mbtps1, Glipr2, Pdia3, Hnrnpul2, Jpt1, Efnb2, Col9a2, Eif1ax, Calu, Hspa8, Itgb1, Col6a1, Rac1, Morf4l1, Add3, Sned1, Rps19, Col4a2, Arpc4, Sec61a1, Pald1, Sox2, Uba1,
Gprasp1, Lars2, Eif3c, Tubb3, Kif1a, Fkbp9, Ppp2ca, Calm1, Trp53i11, Pdgfrb, Gm29216, Cnn3, Pkdcc, Igfbp3, Dchs1, Itm2c, Serpine2, Zfand3, Gtf2i, Nid2, Cyb5r3, Zmat3, Dcx, Trib2, Sall1,
Mapre1, Plat, Pdia6, Elavl3, Notch2, Zfp36l1, Lama1, Dync1li2, Rps15a, Colgalt1, Sdc3, Jarid2, Ddb1, Pea15a, Med13, Set, Fbn1, Kidins220, Ei24, Atp2a2, Rps27a, Lpp, Pltp, Lancl1, Rpl26,
Trp53inp1, Spred1, Flii, Vcan, Sox4, Mdh1, Psat1, Il6st, Ctsd, Rpl10, Fat3, Gm7336, Hsp90ab1, Sema5a, Sfi1, Vcp, Apcdd1, Gdi2, Gm9843, Tmbim6, Ndn, Setd5, Szrd1, Tfrc, Hif1an,
Map4, Atp6-ps, Serinc3, Ptch1, Uchl1, Cd81, Ywhaq, Tnpo1, Rps12-ps3, Eif3f, Tnrc6b, Arf3, Atp6v1b2, Rps2, Hyou1, Kif1b, Ube2h, Robo2, Chd7, H2az1, Itga6, Myl6, Igf2, Col3a1, Tmed10,
Tgfbr2, Calm3, Gabarap, Eif1, Ckb, Srgap3, Gm15459, Lamb2, Nectin3, Syt11, Dpysl3, Notch3, Sesn3, Atp5pd, Ddost, Psmd2, Lamp2, Arl6ip1, Adgrg1, Nrcam, Tpt1-ps3, Uhmk1, Serpinh1, Eif4a1, Mmp14,
Anxa2, Prpf8, Cotl1, Lum, Ppib, Maged2, Itm2a, Prdx1, Rps7, Cfl1, Dynll2, Rpl10-ps3, Blcap, Ephb2, Rps14, Slit2, Cntn2, Rtn3, Susd6, Wls, Cpe, Slc7a5, Pkia, Rpl19, Exoc4,
Plxnd1, GM20388, Actg1, Tle5, Eif4g2, Rhoa, Ap2b1, Mrc2, Gnb1, Sh3pxd2b, Pcyox1, Spon1, Cnbp, Fkbp4, Rbbp7, Slc39a7, Psmb4, Rps6, Mapk1ip1l, Gm20716, Gnb2, Col11a1, Ankrd52, Lman2, Ntrk2,
Zwint, Rtn1, Nhsl2, Arf1, Gm13456, Adgrv1, Gnas, Gm10288, Cltc, Slc5a3, Serinc5, Tmem59, Mxd4, Pdia4, Ywhaz, Ptprf, Igfbp5, Slc20a1, Rpl27-ps3, Ghitm, Tenm4, Rpn1, Rpl8, Dtx4, Klhdc10,
Rpl37a, Stt3b, Dst, Col6a2, Qki, Extl3, Rgma, Apc2, Ipo5, Pttg1ip, Lamb1, P4hb, Wdr6, Lrp1, Plxnb2, Calm2, Pik3r3, Tspan3, App, Crmp1, Rbbp4, Kctd12, Skp1, Prkar1a, Rps2-ps10,
Dnaja1, Slit1, Sort1, Nucb1, Psap, Atxn10, Maged1, Hspa5, Spag9, Cct5, Lamc1, Rps11, Fstl1, Tcaf1, Hsp90b1, Hsph1, Txnip, Ywhab, Rps5, Ganab, Rpn2, Tspan7, Ccnd2, Psmb7, Mapk3,
Peg10, Anxa6, Klc1, Scrn1, Scarb2, Gnai2, Gm10182, Nes, Marcksl1, Ctdsp2, Fndc3b, Col6a3, Prdx2, Rpl31, Fat1, Nap1l1, Phgdh, Ssr3, Rpl24, Nefl, Rpl21, Fabp7, Col22a1, Edil3, Bsg,
mt-Cytb, Aco2, Atad1, Phldb1, Tmed9, Gm5641, Ctnnd1, Egfr, Rpl9, Mlec, Ccnd1, Kdm5b, Atxn7l3b, Jpt2, Rpl37, Ubc, Ngfr, Tnrc6a, Actr2, Pebp1, GM15662, Mmp2, Fzd3, Ncam1, Add1,
Nynrin, Lepr, Vim, Laptm4a, Gpm6a, Rpl15, Igf2r, Flrt2, Gpm6b, Npepps, Nrbp1, Rps3, Ftl1-ps1, Clstn1, Tmtc2, Arhgap32, Usp22, Ubb, Rps7-ps3, Itgav

Down-regulated or lower (498):
Gjc1, Sqle, Rbfox2, Sptb, Srpk1, Acaca, Fam168b, Rbms3, Atm, Plcg1, Nop2, Asxl1, Ptpn14, Rplp1, Mdm4, Tardbp, Hnrnpa2b1, Rps24, Pgam1, Serbp1, Sat1, Hdgfl3, Ahcyl1, Hhip, Agtr2,
Zfp36l2, Pja2, Dcaf7, Pdzd8, Phf6, Ccna2, mt-Atp8, Eif4g1, Ankrd10, Leng8, Cbx2, Sf1, Peg3, Srsf5, Srrm2, Erdr1x, Etnk1, Tmem131l, Dek, Ash1l, Frmd4a, Cad, mt-Co1, Ptma, Amot,
mt-Nd4l, Rps28, Ezh2, Vcl, Sumo2, Smchd1, Zfp207, Usp34, Smc1a, Ldb1, Ankrd11, Thoc2, Pnisr, Zbed6, Pak2, Prrx1, Slc38a4, Eno1, Sf3b1, Dvl2, Snrnp70, Hdgf, Zic1, Ewsr1, Zbtb41,
Ybx3, Epb41l3, Baz1a, Tpt1, Prpf38b, Top2a, Fubp1, Ctps1, Rnd3, Pds5a, Rif1, Pnn, Pbrm1, Shmt1, Mapk14, Tcf3, Srrm1, Srcap, Hmgb1, Spag5, Neo1, Cmah, Chd2, Fzd2, Hnrnpr,
Dnmt1, Hjurp, Rbmx, Cdh6, Tfdp1, Sfpq, Prrc2c, Ptprg, Mex3a, mt-Co2, Rrm2, Map4k4, Hoxb9, Bcl9, Tcf12, Tmpo, Mib1, Ccp110, Tk1, Pag1, Mki67, Cip2a, Cdca2, Incenp, mt-Nd6,
Gm10123, Cyp51, Dhx15, Ddx6, Trio, Smg1, Srsf2, Rsl1d1, Hunk, Hk2, Mest, Cd2ap, Ppp3r1, Col4a6, Arglu1, Ccnl2, Wwtr1, Exosc10, Npm1, Tpm4, Ubp1, Adnp, Hnrnpd, Paics, Tpm3,
Polr2a, Col25a1, Lrrcc1, Ddr2, Epha7, Birc6, Rbm5, Igf1r, Gm28661, Rnf144a, Scd1, Lasp1, Tasor2, Tanc1, Rock2, mt-Nd4, Rtf1, Setd1a, Rpl35rt, Hnrnpf, Ints7, Adgrl2, Phtf2, Smc3, Rpl14-ps1,
Mdc1, Ror1, Alcam, Hnrnpab, Hnrnpul1, Rai14, Fasn, Il17rd, E2f3, Rbm14, Nasp, Eml4, Rps6-ps4, Dhcr24, Arid2, mt-Atp6, Ccn1, Fzd7, Luc7l3, Xrn2, Insig1, Gsto1, Arhgef12, Rad21, Plekhg2,
Ccne1, Rps12, Rpl11, Slc38a1, Hnrnpdl, Six4, Tuba1b, Sema3a, Pum3, Fndc3a, Vegfa, Cbx5, Atxn2l, Rps26, Crk, Cnot6, Dot1l, Hmgb3, Aspm, Hnrnpk, Cpsf6, Axin2, Cdv3, Rbbp6, Tpm1,
Uhrf1, Eif5b, Atad2, Atp13a3, Man2a1, Ddx46, Crabp1, Mcm4, Sparc, Smurf2, Wdhd1, Uck2, Gm42927, Smarcc2, Scai, Hmga2, Ptbp1, Tmsb10, Rad23b, Prkd3, Rybp, Glyr1, Map4k5, Rbms1, Tgfb2,
U2af1, Yap1, Chd6, Ddx5, Rnps1, G3bp1, Thbs1, Tes, Slf2, Gm9385, Btbd3, Rrm1, Kirrel1, Etv4, Pole, F2r, Dse, Brca1, Usp48, Pidd1, Enc1, Ttc14, Robo1, Srsf10, Col4a5,
Hspg2, Unc5c, Crtap, Ddx3x, Npr3, Sbf2, Ppip5k2, Dock6, Sub1, Cdon, Usp7, Cic, Pclaf, Dusp6, Net1, Zfhx4, Mid1, Trrap, Prkacb, Prpf40a, Nrip1, Ergic2, Guf1, Actn4, Ska2,
Rai1, Hmgcs1, Cald1, Wdr43, Tcerg1, Ubb-ps, Gmfb, Setd2, Pcmtd1, Hmga1, Nsg1, Slc39a10, Idi1, Pabpc1, Ubap2l, Farp1, Auts2, Mybbp1a, Nucleolin, Ajuba, Hells, Prex2, Gm6311, Pafah1b1, Pkm,
Hspa9, Baz1b, Pitrm1, Foxm1, Spcs3, Nktr, Flnb, Tbc1d1, Ca2, Tia1, Sp3, Ankrd40, Myh10, Ets1, Rbm39, Alx4, Sh3bp4, Gapdh, Ldha, Zic2, Ahctf1, Hnrnpa1, Mcc, Cep170b, Topbp1,
Rpa1, Rpl23, Ncapd2, Zim1, Gng12, Scaf11, Aacs, Ranbp1, Hdac7, Hnrnpm, Hmgn1, Colec12, Birc5, Prkci, Lmnb1, Pcm1, Arhgef17, Pip4k2b, Srsf6, Gja1, Flna, Brd3, Megf6, Ncor1, Limch1,
Gan, Tcf4, Nudt4, Akap11, Gm12715, mt-Co3, Eif3a, Plxna2, Hnrnpa3, Tmod3, Ccn2, Msh6, Amotl2, Ola1, Luc7l2, Usp1, Eif2s1, Anln, Ddx17, Tut4, Pcna, Hnrnph1, Gm28438, Ubap2, Scd2,
Myo5a, Elovl6, Mif, Fat4, Ybx1, Gli3, E2f7, Itga1, Pcdh18, Chd1, Traf4, Srsf1, Tacc3, 6820431F20Rik, Safb, Acly, Ddx39b, Ddx42, Dock1, Mat2a, Slk, Fndc3c1, Smc6, Nop56, Lss,
Ntm, Gm28439, Slc6a6, Rbm3, Gas2l3, mt-Nd5, Mphosph8, Rpl30-ps9, Hsd17b7, Srsf11, Cnn2, Syncrip, Hcfc1, Eif4g3, Smc2, Fbn2, mt-Nd1, Hnrnpu, Ccar1, Cdk2, Gas1, Paxbp1, Nfat5, Ccne2, Tnc,
Ivns1abp, Atrx, Akap8, N4bp2, Prpf4b, Fus, Ddx21, Wsb1, Lpar6, Zfp57, Fam168a, Suz12, Ep400, Rsrp1, Gatad2a, Irs1, mt-Nd2, Eya1, Ptbp2, Hoxc10, Gm21092, Ptprd, Hmcn1, Sh3bgrl, Nopchap1,
Ppid, Ttll4, Dna2, Tril, Frzb, Id2, Ube2n, Nampt, Cd24a, Cbfb, Skp2, H3f3b, Dlg1, Cdc7, Mpdz, Zic5, Myef2, Lef1, Zc3h18, Ogt, Eno1b, Pabpn1, Rsrc2
